# Urinary Sediment Longitudinal Decline GSE140627 2

Organism: Homo sapiens
Source: Enrichr library RNAseq Automatic GEO Signatures Human
Set type: genes differentially expressed between conditions of a GEO RNA-seq study

Up-regulated or higher (250):
AGPAT5 CD40 ADAMTS9 CPVL TMEM132A TEAD4 DSE PALM2AKAP2 RP11-572P18.1 IFITM3 NSUN5P2 CALD1 ZNF34 FLNA GAA GTF2H2B LRRC75B SNRPF TIMM44 POLR2E EPB41L2 DCDC2 ADA2 CH507-9B2.1 CYP4V2
AC241585.1 ST6GAL1 TFEC COL4A2 AEN ANXA5 MAD2L2 AC138969.4 PAPLN CRYAA MCAM RAB29 PTPDC1 CNTRL LRP1 RP4-583P15.14 APEX1 RP4-583P15.15 CHLSN PDCD5 SLC29A1 NOL8 MCCD1 RASSF4 TMEM94
SEL1L3 MICOS13 GUSBP3 KCNK13 MSTO1 PARP10 NAGLU SPOCK1 MRPL46 SLC1A5 LIF CASTOR1 LAMA5 STON1-GTF2A1L TMEM243 CMC4 SIM1 CRIP2 CRAT TMA7 RPS21 KLHDC4 COL3A1 INO80B-WBP1 TMEM150A
TAF1C CDK4 UCHL1 PTGER3 ITGB3 LRFN4 MYO5A SAA2-SAA4 IFIT2 LIX1 H4C14 ERICH1 SHISA5 SLC30A2 CD151 SOD3 UMOD ZBTB10 NEK6 NUP210 EVA1B FMNL2 SLC35F2 LAGE3 RNF150
HOXB9 PTPRG LGALS1 RAB32 HTRA1 SLC22A12 KCTD12 EPDR1 PVR CAV1 LIPA SNRNP40 CDYL2 TEP1 PFN1 AJM1 MKI67 BCL2L2-PABPN1 SMIM20 COA6 DZIP1 KCNJ16 ITM2C RBM38 COL4A1
CSDC2 SLC39A13 APOE IGSF3 GLDC EFEMP1 SACS CDCA7L SLC41A2 CTSZ RGS4 EPCAM DCBLD2 SDC3 IL32 CMTM7 BOLA3 HPD BLOC1S5-TXNDC5 FYN ARL2BP FGF1 HEATR1 C1QA CISD3
PKIG MICOS10 TNFRSF10D PTPRO BBC3 TNFRSF10B MCRIP1 AKAP12 MAP1B TRIAP1 PTMS GOLIM4 GYPC FXYD6 CAMK1 TOMM22 BUB1 HBB PLXNA1 AGL FAM171A1 HKDC1 TP53I13 DYRK4 UGT2A1
MYC ITGA3 RPL9P8 OCIAD2 LTF DPEP1 SHTN1 PODXL HBA2 AC011330.5 COL7A1 MZT2B ABCB1 DNER RHOQ ZNF768 ANKRD10 NACC2 FSCN1 C19orf48P PTPRQ SLC6A13 GAMT AC007325.4 TFPI2
RGPD8 ARHGEF3 CLSTN2 AXIN1 SYNPO GPNMB MIS18BP1 MSN HABP4 CSGALNACT2 CUEDC1 SMN2 MRPS14 CDC25B MTHFS CSF1 COL18A1 SENP3-EIF4A1 TCF3 TIMM13 ATF5 CDH2 FGFR1 PDGFC CYSTM1
SPARC KCNAB2 LYG1 COL6A2 LRRC40 HMGN4 TNC METTL26 SOAT1 SVBP CBX3 INHBA SEPHS1 FSD1L PON2 DST MBD3 UHRF2 RETREG1 SNRPE RCAN1 CHCHD10 GAS2L3 VCAN ADCY3

Down-regulated or lower (250):
ABCA12, ABHD12, AC011513.3, AC090094.1, ACOX3, ACP7, ACTBP11, AFG2B, ALDH1A3, ALDH3A1, ALDH3B2, ALOX12B, AMOTL2, ANO8, ANXA1, ANXA9, AQP3, ARC, ARHGAP10, ARHGEF18, ARHGEF4, ATP13A4, ATP6V1C2, B3GALT4, B3GNT3,
B3GNT6, BAIAP2, BAIAP2L2, BCO2, BLZF1, C12orf56, C15orf62, C1orf116, CABLES1, CALML5, CAMSAP3, CAPN14, CASTOR2, CCDC127, CCNE1, CDA, CERS3, CFD, CLCA2, CLDN17, CLIC3, CNST, COXFA4L2, CPA4, CRYBG1,
CRYM, CSTB, CTC-575D19.1, CTSV, CXCR3, CXCR5, CYP2G1P, CYP4B1, CYP4F22, CYSRT1, DIO2, DKK4, DMKN, DOCK9, DSC3, DSG3, DUOX1, DUSP14, EEF1A2, EPG5, EPHB3, ERMP1, ESR1, ESRP1, EVPL,
FAM25G, FNDC4, FZD7, GCKR, GFOD2, GJB2, GJB4, GJB5, GJB6, GLTP, GMDS, GNRHR, GPAT3, GRIK4, GSDMA, GSDMC, GYS2, H3P6, HEPHL1, HMOX2, HOPX, HR, HRH1, IL19, IL22RA1,
IL36G, IL36R, IMPDH1P10, INSYN1, KAT2B, KCNS1, KLK12, KLK13, KLK5, KLK6, KLK7, KLK8, KPRP, KRT18P59, KRT23, KRT24, KRT4, KRT6B, KRT78, KRT80, LAD1, LCE3D, LCE3E, LHX4, LIPE,
LIPH, LIPK, LL0XNC01-131B10.2, LRRC20, LY6K, LYPD3, MAP3K9, MAPK3, MCU, ME1, MPRIP, MREG, MYOM1, MYOZ1, NANOS1, NCCRP1, NIBAN2, NLRP2, NMU, NPAS2, NT5C3A, NUMBL, NWD2, OLFM4, PADI1,
PADI3, PCDH20, PCSK6, PERP, PGLYRP3, PGLYRP4, PHACTR2, PHACTR4, PHB1P11, PKNOX2, PKP1, PLA2G4D, PLCXD2, PLD2, PLEKHA6, PLK2, PLS3, PNLIPRP3, PPP2R2C, PRSS3, QSOX1, RAB25, RARRES1, RASAL2, RCN1P2,
RGS16, RHOD, RMND5B, RNF222, RP11-1223D19.5, RP11-334L9.1, RP11-507K12.1, RP11-544M22.13, RP11-96C23.12, S100A14, SACK1D, SBSN, SDR16C5, SDR9C7, SEMA7A, SERPINB4, SH2D1B, SIK1, SLC10A6, SLC11A2, SLC13A4, SLC15A1, SLC20A2, SLC24A3, SLC28A3,
SLC6A9, SLPI, SLURP1, SNX9, SOWAHB, SPAG1, SPAG17, SPRED2, SPRR1A, SPRR2B, SPRR2E, SPRR2F, SRRM4, ST6GALNAC1, STN1, STXBP5, SULT2B1, TENT5B, TGFA, TGM1, TGM3, TGM5, TIPE3, TMC1, TMEM238L,
TMEM45B, TMEM79, TMEM86A, TMPRSS11BNL, TMPRSS11F, TMPRSS13, TRIM17, TRIM31, TRIM62, UBN1, UNC93A, UPK1A, UPK3B, USP54, VAT1, VSIG10, VWA1, VWF, WNT5A, WNT5B, XKRX, ZDHHC14, ZNF185, ZNF750, ZNF800

Study: GSE140627
